Gene list: CPC017 A549 24H-tws119-10.0
Species: Homo sapiens
Database: Enrichr library LINCS L1000 Chem Pert
Set type: genes differentially expressed after treatment with a drug or compound
Resource: https://clue.io/

Up-regulated or higher (63):
ACKR4 ADCY9 AKAP13 AMOT ANAPC5 APOE ARID4B ASCL1 ATP2A2 BAIAP3 BBIP1 BLOC1S1 BMAL1 CA3 CASP1 CBLL1 CCDC181 CCHCR1 CDC5L CENPN CGA CNOT4 CNTN2 CYP2A7P1 DYNC1LI2
EDA EI24 ELOVL6 EPAS1 EPN2 EPRS1 FBXO11 FZD9 GABRP GNL3L GPR161 HCG4B HESX1 KAZALD1 KCNK5 L1CAM LHFPL6 LMO4 MNAT1 NOS3 NPRL3 ODR4 P4HA2 PMS2P1 POLE2
PPFIBP2 PSMB10 RAD50 RPP38 SEC61B SYNE2 SYNRG TAOK2 TFCP2 TJAP1 TMEM97 TRAPPC6A UTP25

Down-regulated or lower (103):
ITGB3BP, CDC16, CUL5, PNLIPRP2, KIF14, BMP1, PMPCA, ATP6V1D, ELAVL4, ASPH, C6orf47, ST3GAL6, MTCL1, ADAM5, ADCY1, DDOST, BCL6, CCL18, ATP5MJ, PRR5, LINC00574, TNFRSF4, TRAM2, COL16A1, ALOX12,
STAT5B, ABCF2, MYL9, RFX5, DUSP3, LAGE3, PAFAH1B3, CALU, SNHG20, NPBWR2, PPID, ADAM10, UBE2J1, ADAM18, RADX, EED, SLC5A6, SINHCAF, ITGB3, ADCY2, PTPN13, CTDP1, FRAT1, CDK13, SOX11,
CEP85, ZWILCH, BCLAF1, ZXDB, CD3E, ART3, ADGRE3, ZXDC, CHRNA4, PIGB, PPP2R5D, ALDOB, NR2F6, ADSS2, SMNDC1, CTDSP1, ACTB, RAB11B, GFI1B, AMD1, ANKRA2, CHD7, PMP22, CES3, RARB,
H3C11, PUF60, EPS8, AMDHD2, FOLH1, DCAKD, DKK3, ARHGAP25, AMH, COL10A1, CLN8, C14orf93, ATP8B4, GAPDH, IQCH, GNAT1, GLP2R, HAX1, CHD9, ZWINT, LSR, EIF4EBP1, PLEKHH3, GUCY1A2, PGM1,
COPZ2, XBP1, KIFBP
